Organism: Mus musculus
Source: Enrichr library HDSigDB Mouse 2021
Set type: gene signatures collected for Huntington's disease research
Resource: https://www.hdinhd.org/

Genes (10):
Igsf11, Alkal2, Ctsl, Pdgfd, Tmem139, Ramp3, Nrk, Ehf, Chp2, Tspan8

Gene list: Markers Of Emboliform Nucleus In Cerebellar Nucleus PMID22996553
Study: PMID:22996553
